Organism: Homo sapiens
Source: Harmonizome dataset Tahoe Therapeutics Tahoe 100M Perturbation Atlas
Set type: drug perturbation
Association: gene-drug perturbation associations by differential expression of gene following drug perturbation
Measurement: gene expression by RNA-seq

Increased expression (100):
CD55, LMO7, ANXA1, GPRC5A, EZR, CD36, PABPC1, PTMA, PPFIBP1, P4HA1, DSPP, MGAT5, OXR1, MARK3, ITPRID2, TAF1D, EEF1A1, RUNX2, WAC, SERPINB1, LAMC2, AREG, ESYT2, FAT1, GOLGA4,
LAMB3, LDHA, TAF15, RALGPS2, RBM25, DSCAM, EEF2, KDM6A, TXNRD1, OGA, NAP1L1, ERO1A, SERINC5, TOP1, HDAC2, PPP2R2A, KLF5, SLC2A1, FAR1, PDE4B, OSBPL10, MYH9, VMP1, ACTN4, CD9,
STRN3, FMNL2, WDR43, TSC22D2, LGALS3, SCARB2, KRT18, EIF1, HSPA5, NCOR1, MTUS1, NCKAP1, NPM1, FERMT1, ATL2, MACF1, NEMF, HNRNPA1, ANLN, RNF43, DYNC1H1, GTF2I, KDM3A, BNIP3L, MED13L,
MARCHF6, PLAUR, ARHGAP42, EIF3B, ESRP1, PDLIM5, CLTC, ANXA11, PTBP2, EPCAM, PUM2, BBX, PAN3, HSP90B1, RANBP2, UBE2K, FNBP4, NDRG1, KTN1, HNRNPU, USP3, TXNIP, JARID2, RAB10, KMT2C

Decreased expression (100):
EGR1 HSP90AA1 GAPDH IER3 IMMP2L FHIT PHLDA1 RPS8 SGPP2 FOS S100A10 RPL23 ZSWIM6 SQSTM1 VCL RPLP1 HMGA2 RABGAP1L ABR GOLGB1 EXT1 RPL5 RPS12 HMGA1 RPS19
RPL37 RPS14 POTEF RABGEF1 AK1 APLP2 RPL12 NFKBIA CALM1 LARGE1 RPL4 RPS10 NFE2L2 PDE4D ANKRD17 WWOX SGMS2 CCSER1 RCOR1 RPL35A RPS2 FOSB RRM2 RPL35 LAMA4
PDIA3 B2M RPS23 RPS6 ITPKC RPL27 NFKB1 OAZ1 MT2A HERPUD1 RPS4X TUBB SERTAD2 GATAD2A SMYD3 LGALS12 RPS20 SLCO1B3-SLCO1B7 RYBP STAT1 RPS16 ZFP36 NTSR1 SMC4 TUBA1B
WWP1 CRK CDK13 RPS27 BSG EMP1 ZC3HAV1 RBBP6 RAPGEF2 RPS24 PFN1 RPL9 HMGB1 EFNA5 RPL30 MBD5 CLIP2 MACROD2 EGR3 CCT6A TOP2A NSMCE2 ARMH4 HELLS ZFP36L1

Set: Atazanavir (sulfate)_SW48
Atazanavir (sulfate) perturbation in SW48 cell line (Tahoe Therapeutics)
